Organism: Homo sapiens
Source: Enrichr library LINCS L1000 Chem Pert
Set type: genes differentially expressed after treatment with a drug or compound
Resource: https://clue.io/

Up-regulated or higher (49):
- AAGAB (alpha and gamma adaptin binding protein)
- LINC00597 (long independently transcribed non-coding RNA 597)
- ITGBL1 (integrin subunit beta like 1)
- PWP1 (PWP1 homolog, endonuclein)
- DPY19L1 (dpy-19 like C-mannosyltransferase 1)
- CDC42BPA (CDC42 binding protein kinase alpha)
- GPR107 (G protein-coupled receptor 107)
- CALU (calumenin)
- SORBS3 (sorbin and SH3 domain containing 3)
- IFI44L (interferon induced protein 44 like)
- CHST2 (carbohydrate sulfotransferase 2)
- AKIRIN2-AS1
- ARID5B (AT-rich interaction domain 5B)
- BCR (BCR activator of RhoGEF and GTPase)
- PSMA7 (proteasome 20S subunit alpha 7)
- CDC45 (cell division cycle 45)
- TLCD3A (TLC domain containing 3A)
- XBP1 (X-box binding protein 1)
- KCNK1 (potassium two pore domain channel subfamily K member 1)
- SRSF11 (serine and arginine rich splicing factor 11)
- SLC25A46 (solute carrier family 25 member 46)
- ETF1 (eukaryotic translation termination factor 1)
- CAPN10 (calpain 10)
- CASP10 (caspase 10)
- CSTF2T (cleavage stimulation factor subunit 2 tau variant)
- CAPN1 (calpain 1)
- ART1 (ADP-ribosyltransferase 1)
- UTP25 (UTP25 small subunit processome component)
- GM2A (ganglioside GM2 activator)
- ARF6 (ARF GTPase 6)
- EPHA3 (EPH receptor A3)
- GRIN2A (glutamate ionotropic receptor NMDA type subunit 2A)
- RHO (rhodopsin)
- REG1CP (regenerating family member 1 gamma, pseudogene)
- GTPBP1 (GTP binding protein 1)
- NR1I2 (nuclear receptor subfamily 1 group I member 2)
- PPP1R17 (protein phosphatase 1 regulatory subunit 17)
- DHTKD1 (dehydrogenase E1 and transketolase domain containing 1)
- CEP164 (centrosomal protein 164)
- CCNH (cyclin H)
- EI24 (EI24 autophagy associated transmembrane protein)
- PTPRF (protein tyrosine phosphatase receptor type F)
- PKIG (cAMP-dependent protein kinase inhibitor gamma)
- ANKRD10 (ankyrin repeat domain 10)
- C3orf52 (chromosome 3 open reading frame 52)
- CTSZ (cathepsin Z)
- PRKAR1A (protein kinase cAMP-dependent type I regulatory subunit alpha)
- SGF29 (SAGA complex associated factor 29)
- SYK (spleen associated tyrosine kinase)

Down-regulated or lower (38):
ACSBG1, ADK, ADRB2, APOC4, CARTPT, CEP72, CHKA, CHMP6, CLASP2, CNOT4, COASY, COPB2, CORIN, CORO1A, DDX28, DTX2, EED, FGF18, FKBP4, GABRR2, HLA-DRA, HNRNPH2, HTR2C, HTR3A, ICAM1,
KRT31, LRRC14, OR10J1, PKLR, PLXNA1, PNMA2, RFX1, RGS5, RPL18, SIKE1, SLC22A1, SLC3A2, TEDC2

Set: CPC014 VCAP 6H-BRD-K68174511-10.0
